# KLF1 OE MOUSE GSE46600 CREEDSID GENE 252 UP

Organism: Mus musculus (genes given as human orthologs)
Source: ChEA3 benchmark signatures
Content: genes that go up after a single transcription factor is knocked out, knocked down or overexpressed (GEO study)

Genes (343):
CTSG, PPIB, PCBP1, CD82, SLC25A5, RPS12, FOS, ALOX5AP, P4HB, PHF10, TPI1, HSP90AB1, EIF3G, M6PR, SLC29A1, BSG, TKT, F13A1, SSRP1, SEC61G, HDAC1, CCT6A, IFITM2, NDUFA1, ATP5MF,
DDX39B, TCEAL9, LGALS9, DEK, DDX1, MRFAP1, HPRT1, PEBP1, GNG10, ALYREF, PDIA3, PSAP, S100A4, NUCLEOLIN, AKR1A1, HK1, HSP90B1, IER2, ASNS, PHB2, TMA7, LGALS3, SLC25A4, MTHFD1, LYAR,
HSPE1, CDK2AP1, CYCS, PLAC8, HMBS, VDAC2, H2AZ1, SYCE2, C1QBP, PSMA5, SET, BIRC5, CCNB1IP1, PSMC4, SLC16A1, SNRPB, AHSP, RPN1, RNPS1, EIF3D, RBMXL1, VDAC3, YBX3, HACD1, PSMD6,
CKS2, MCM2, GPS1, CD3E, TMEM147, TALDO1, ATP5F1C, CCT5, ANP32B, CCT7, DPY30, RANBP1, TRIM28, NDUFB5, DGKA, ACSL5, UBXN1, H2AX, UBAC1, GNL3, COX8A, SNRPA, TOMM40, GLRX5, LIG1,
SNHG1, HINT1, XPNPEP1, FXYD5, EZH2, AP3S1, RBBP7, ATP5MC3, TIMM23, ODC1, RARS1, TCP1, NME1, UQCRC1, MCM6, TIMM17A, SRM, FBL, ERMAP, MKI67, PBK, NPM1, GPX1, FTH1, MDH2,
MCM7, BANF1, MT1A, U2AF1, MTM1, PRTN3, NR1I3, RHD, RRP1, NUDC, MRPL57, COX6B2, CFL1, MCM5, ITGB7, AMD1, CDC20, CHCHD10, AQP1, S100A8, UBA2, RAN, VCP, CDK5RAP1, SNRPD2,
GAPDH, CD24, FKBP8, COX4I1, RPS27L, CCNB1, IMPDH2, POLR2L, NHP2, CYC1, GSTM5, MACROH2A1, COX5A, HDGF, CDC6, TK1, SRSF2, EIF1, PCNA, SNRPD1, EIF4A1, CAP1, SRSF5, APEH, ATP5F1A,
S100A9, ATP5PF, MRPL12, ADSS2, RPL10A, MT2A, ETFA, USP1, COX7A2, ATP5F1B, CTBP1, UQCR11, PSMB7, NEDD4, SRSF9, ELOB, CTSE, ANKRD13A, RRM1, MCM4, JUNB, PRDX2, GAS5, MPO, IFITM3,
ARHGDIA, UHRF1, HMGN1, RFC4, PSMD12, PPM1G, STARD10, NUTF2, GLTP, PSMD14, YBX1, ERH, RHEB, NSUN2, DARS1, MAGOH, CCNA2, RUVBL2, FLNB, PFN1, EIF2S1, IFRD2, FKBP2, KARS1, NDUFV2,
PBDC1, DUSP1, DDX3X, MORF4L2, LGALS1, NOP56, PPID, CXCR4, KPNA2, HEMGN, SSNA1, NDUFB10, COX5B, FEN1, HNRNPF, CST3, GFI1B, KLF1, JCHAIN, MCM3, NCAPG2, HNRNPA1, FUS, ACTB, AHCY,
UBE2C, TLE5, H3-3A, ELANE, PRPF8, RRM2, RPS13, PACSIN2, DUT, BLVRB, ANP32E, NDUFC1, SNRPA1, DNAJC8, HSP90AA1, PTGES3, NDUFB9, DDX39A, CETN3, SNU13, HSPA5, UROD, MAD2L1, COP1, GPX4,
EIF3B, GMNN, ALAD, MOGS, MYB, PPIA, SYNGR2, HNRNPU, PAICS, ATP6V0C, ATP5PB, PSME1, SNRPG, HMGB3, CIAO2A, RPL28, STMN1, CCNB2, PA2G4, CALR, RHOA, UBC, TFDP1, GSTP1, TIPIN,
CKS1B, VIM, BAG1, ARPC4, LMO2, NR1I4, DNAJC9, RPL36, UCP2, METAP2, PDAP1, IFITM1, IGHM, TOMM6, PABPC4, SNX3, RHAG, TUBA1B, H2BC13, HEBP1, SUMO2, ANAPC5, PTMA, REXO2, CDK4,
GTF2A2, HMGB1, H3-3B, PABPN1, HSPD1, EIF5A, LRP10, HNRNPD, ABCB4, MRPL18, HNRNPH1, PRIM1, CDCA8, HNRNPM, GNB2, NAP1L1, CDK1, SFXN1
